# Increased/decreased resistance to virus in Vero-E6|VERO C1008, Virus: MERS-CoV (EMC/ 2012) 0.1 MOI

Organism: Chlorocebus sabaeus
Source: BioGRID ORCS
Library: African green monkey CRISPRn  (CP0070) (CRISPRn, knockout, Cas9-v1)
Format: Pool, positive and negative selection
Genes scored: 21672
Analysis: Delta Z scores
Hit criterion: Score.1 (Z-score) > 2.17 OR Score.1 (Z-score) < -2.17
Study: Wei J (2020), PMID 33147444

The viral screen identified genes that confer resistance (pro-viral) or sensitization (anti-viral) when targeted by sgRNAs, with a minimum FDR of 0.03 for non-targeting controls. These are indicated by a positive Z-score for enrichment (pro-viral genes knocked out) or depletion (anti-viral genes knocked out), respectively.

Hits (849):
DPP4, AXIN1, ALG10, TMEM41B, MTF1, LOC103235045, GJA10, DCUN1D5, LRRC42, MMP9, SPEN, SMARCC1, C2CD5, CTSL, BCORL1, EIF4E2, PIK3C2B, GRAMD2B, HSPA1L, ARID1A, KIFC1, LOC103221351, FAM162B, ELOA, PLSCR1,
ZNF24, VGLL3, GCNA, AMBRA1, ADM5, ALG6, NPR2, CLEC4A, UBL4A, LOC103226369, KDM6A, HNRNPA2B1, PAWR, PSPN, GAREM1, CREBBP, DHX35, LOC103242597, KPNA4, GFUS, LOC103226512, VPS18, EHBP1, RTN3, ALG5,
TMEM229A, SMARCB1, NEDD4L, ITPRIP, JMJD6, ATAD2, LOC103241501, TRIP4, 103215405, ITPKB, POU6F2, PARL, HNF4A, KIRREL1, LOC103239433, IGFBPL1, SGK2, NXPE4, ATP6V1C1, TCF12, VPS41, TPM1, HMGB3, LPCAT3, NUDCD2,
SERPINB7, ARC, WDR83, WHRN, RAB5B, MFHAS1, SERPINA12, NYNRIN, NEUROG3, RASGEF1B, FBXL18, RFPL4A, FAM110D, MYH16, MLLT1, RPH3AL, LOC103232992, LOC103215734, POLR3K, ZMAT4, LOC103222956, LIFR, ALPL, RUNDC3A, METRNL,
CYP4F12, KCNH2, CCDC17, DDIT4, LOC103224842, SBK2, LOC103224246, PIK3CG, JUNB, ARL4D, JAGN1, CDKN2AIP, POLK, HDAC1, LOC103242148, NO_SITE_139, LOC103232430, ASXL2, FNIP1, PAX3, GTF2A1, LOC103215330, INPP5K, MCEE, TAFA5,
SIRT6, PRR4, LTB4R2, LOC103232838, PTPN1, 103230306, SNX20, GBGT1, NHERF2, NTRK2, PAX6, MBNL1, CACNA1D, QRFPR, PNPLA6, LOC103236913, SLC49A4, SLIRP, BBS9, 103217278, IFNAR1, PPP1R1A, MAJIN, PI4K2A, KCNK4,
103247396, CENPV, LOC103216850, SLFN11, PRKAG1, LOC103245311, CCNJL, 103232976, C6H19orf44, P3H4, DRC4, GNG12, LOC119623674, THAP2, PKD1, BATF2, RNF2, RMP24, PHF14, NUDT18, ZDHHC21, GNPTAB, C29H14orf119, 103218274, LOC103235425,
LOC103234663, TEAD1, NO_SITE_168, DAAM1, SNX24, METTL6, ZZEF1, ZBTB1, CIMIP7, UNC5CL, KATNAL1, LOC103223422, CD1B, NHERF1, GFRA3, HTRA4, 103244662, MRC2, GPR155, GREM1, GZMH, CTRB2, PPIG, ADAT1, YPEL2,
EIF2AK3, LOC103218612, TRIM21, ATOSB, 103229939, 103216719, MACF1, MGST2, MAPK3, ADM, ANKRD13C, STAU2, LOC103228383, RBBP5, 103239120, FOLR2, NXNL1, 103227080, GGACT, CLEC19A, DCTN4, LOC103232168, RSAD2, ZNF641, ZFAND1,
OAS3, ABHD8, RCC1, ZNF165, AHCY, CAPS, SUV39H1, SRPK3, ETV1, RNF227, COMMD6, LOC103244129, ARNT, TIRAP, FAM3B, RPL39, DRD2, MN1, 103219810, CHST1, HERPUD1, SPG11, C16H17orf75, LRP2BP, WDFY2,
TAP1, ITIH2, HEATR5B, FAM234A, LOC103223791, PRR5, IFNAR2, ZNF225, LOC103247354, CRLF3, SPATA20, CLDN16, LOC103221997, OR2A12, ST7L, THEMIS2, SETD2, LOC103245184, 103228769, DARS1, TECTB, 103242443, ABRACL, LOC103244934, RGP1,
TCP11, FOXK1, SP9, RREB1, KLF1, NTN5, FBXO42, FLVCR1, CACTIN, TAOK1, ADGRL4, 103221457, LOC103248923, MOSPD3, POLQ, TMSB10, LOC103222456, GADD45G, GPHB5, PDE7A, ERICH6B, AGAP2, IRX5, YIPF2, HYAL2,
CHUK, RHEX, ZNF18, 103222192, DEAF1, CTDSPL, NDST2, TIGAR, FGF17, LOC103232429, ZC3H15, MANEA, AMER1, CUL9, ABHD18, STAC3, MAN1B1, LRFN4, AR, LOC103238805, TG, CHM, GSG1L, LOC103238804, LOC103230414,
LOC103222559, PPM1H, CDC42EP2, MFAP3L, FOXJ3, LOC103243848, RBM41, CCDC78, LOC103231320, DHX40, COL15A1, NUP62, KCNS3, LOC103247609, ARHGAP35, UNK, EGFL7, PREPL, PTP4A3, LEFTY2, LOC103231316, TM4SF19, FUBP3, 103219844, SLC25A22,
LOC103225840, ZNF423, PLEKHA7, GIMAP1, GPR137C, KLF7, 103218097, CACNG7, LOC103241245, G3BP2, CCDC6, NO_SITE_38, CACNA1G, DIRAS2, TGM1, TEP1, ARID4B, CAP2, ALKBH4, EML5, OPRL1, SNX32, NO_SITE_95, AGR3, SPTY2D1,
ZFP36L1, CDK4, LFNG, RBM20, GKAP1, TCHH, DCUN1D1, CAMK2G, RASD1, ARID3B, OR4E2, LOC103225889, CCER1, IL17C, NLRX1, TVP23C, 103226829, ZNF286A, IL2RB, KRTAP8-1, SLC71A2, OXTR, LOC119623714, CLVS2, MLST8,
HEATR6, CYP17A1, 103218060, PHF13, MTCL3, LOC103215750, E4F1, RBX1, L3MBTL3, CNGA3, TSNAXIP1, IPO7, LOC103246830, ATPAF1, ZCCHC10, THBS4, WWC1, CRX, DTX3, IGSF8, LOC103221879, TPRKB, IQGAP1, TRO, IVNS1ABP,
SLC33A1, HORMAD1, MFSD6, NDRG1, MARCHF2, 103235154, TLE2, ACAD11, NOG, ILDR2, SLC35D1, PDS5A, TSPAN1, LY9, DCDC2C, PLD6, TAPT1, CPA4, LYN, IL12RB1, 103231379, LOC103234513, 103215954, CCL21, 103237501,
IL17D, LOC103219136, MCRIP1, EREG, ZNF507, CCDC13, LOC103246762, MCOLN1, MSGN1, ESYT3, CSF2, P2RX5, SZRD1, ZMYM6, RAD9A, SCN2B, LCK, SRF, STT3A, 103232607, PIH1D1, SNX7, 103238475, OAZ2, MRPL1,
KRT75, NACC1, SMYD1, VTA1, LRRIQ1, PDGFRB, LRIF1, LGR4, 103240981, NO_SITE_195, NAV1, TCF19, CHIT1, TRAPPC2L, MED24, PTAR1, ZNF460, ZNF709, SLC15A3, LGI1, LOC103247542, TSEN15, PARP10, COP1, KCNA3,
PTER, LOC103235571, TNFRSF13B, ADGRA3, LOC103247919, EMC4, UHRF1, HSD17B12, DTNBP1, AQP11, LOC103235597, ADPRHL1, RMI1, MRPS6, PML, MPPE1, TAS2R9, PRSS42P, HOGA1, 103232720, FBRS, 103231062, PPIH, TLE3, ZYX,
ZC2HC1B, 103221079, KMT2A, CYLD, SARS2, 103222393, ZNF365, SERINC3, PIGO, BORA, EIF4G3, ALDH1B1, 103241365, AAGAB, KNDC1, EXOC6B, PTPN23, STX8, SETX, KLHL7, PRRG2, PRDX1, TCF7, ALLC, RALA,
MPP2, LOC103230954, LOC103248287, DNAJC11, CRPPA, YWHAE, HDAC8, HEMK2, SLC35A1, WRN, REXO2, DLGAP4, METTL9, GPAA1, MRFAP1, ITGA7, PPP1R16A, LRRC75B, HIVEP3, LOC103230598, PUS7L, GIGYF1, LY6K, KLF8, MIIP,
ZNF616, SYS1, DBH, LURAP1, TAS2R16, PPA2, TMEM17, PIGM, TRAF2, PPIL2, ZBP1, ATRNL1, MYLIP, RPP14, ILK, NOSTRIN, ZNF596, OR6B1, EARS2, 103219907, SLURP1, TAAR5, MICOS10, CNTNAP2, CIT,
SOHLH2, EFEMP2, EML6, SPINK2, DVL3, MRPL13, RAB40A, DMTF1, GDPGP1, CCDC91, RAB38, TRAF6, LOC103224073, TSEN34, LRRC47, SIVA1, IL20, UFM1, PGRMC2, MTG2, GCA, GPR171, MED13L, HACD2, KLHL25,
TWNK, WDR48, TXK, UBE2V1, SPATA1, MMP15, CRY2, GALM, 103237706, TRPM3, FOXI2, ADGRG4, LOC103235742, TNIP1, UQCC1, ADGB, CPA5, C12H9orf152, PEX11G, UFL1, ANO6, FAF1, UBTD2, GATC, CA8,
KDM5A, DHCR7, 103237601, LKAAEAR1, EIF2AK2, POLG2, LOC103226929, ID1, LOC103223794, ASB7, SPATA32, KCNN1, PTPN13, 103247821, LOC103231714, CNTNAP5, ABCA13, SNRPN, LOC103247489, ZHX3, MIF4GD, NUDT14, GGH, MTERF4, OXSM,
CCDC15, VPS54, NAP1L1, BTBD17, LOC103224854, CKMT2, ATP4B, MFN1, SLC9C2, ASF1B, MRPS30, SPG21, NFIC, 103225326, SESTD1, FBXO3, SPACA6, ITGB4, COLQ, FAM47E, LOC103237988, LOC103247679, ZNF268, LAMB4, TPRN,
MED21, UPP2, CSK, LLGL2, LOC103234682, EFNA1, TAAR3, LYG2, ANKRD63, METTL17, CT45A10, SLC35A2, THSD7A, BRD8, MRPL48, LOC103228438, GCNT1, LOC103221994, PRSS50, CCNL1, AP2M1, MIB1, GDF7, ERAL1, 103247918,
RUNX1T1, KHNYN, HNRNPA1, PPM1F, PIGY, KISS1R, PNLIPRP1, VCL, 103237850, MED12, KRT222, ARL6IP4, PIGS, STAU1, VEGFC, KAT14, 103231291, SCYL1, TRIB1, SFN, MACC1, SECTM1, CCDC90B, TMEM150B, VPS52,
SLC35F5, DTX4, COX16, TCEANC2, LOC119623470, MARK3, MRPS22, PIGC, MACO1, MRPS12, SCARB1, MKLN1, ECHDC1, VPS45, 103229223, DOT1L, STAT1, DMRTA2, TGFB2, LOC103219019, EDDM3A, LOC103231197, PGAP2, MRPS33, IL1RAP,
NOS2, DIS3L2, EGLN1, MYL5, CDC42SE2, POGZ, KDM3B, AKAP1, MGAT5, B3GNT5, MNT, TADA2A, MAP3K9, BCS1L, GMNC, DPH5, ERGIC2, DDX17, RER1, CYB561D2, TFB1M, TSKS, LOC103247509, FOXRED1, LOC103224004,
PARS2, CTBP2, POLG, PIGH, DET1, LRRCC1, TASOR2, WWTR1, FHIP1A, LOC103215829, COG7, LRIT1, MEMO1, RAPH1, EEFSEC, GABBR1, LIPT1, BCOR, MTG1, RXFP2, PIGL, RNASEH2A, VPS51, H2BC4, PIGU,
CEND1, DAZAP2, NUDCD3, SELENOH, UIMC1, VPS53, HNRNPH3, BPTF, LY6E, STK40, CHMP1B, COPE, PIGV, PIGW, PTPMT1, DPM1, TRAF3, PIGA, PIGB, PIGK, MOSPD2, DPM3, SGF29, PIGT

Cells: Vero-E6|VERO C1008 (African green monkey kidney cell line)
Setup: Virus Exposure, 7 Days, Virus: MERS-CoV (EMC/ 2012) 0.1 MOI
Phenotype: response to virus
